# BRD-K64800655_PHA-793887_LNCAP_24_h_1.11_um

Organism: Homo sapiens
Source: Harmonizome dataset LINCS L1000 CMAP Signatures of Differentially Expressed Genes for Small Molecules
Set type: small molecule perturbation
Association: gene-small molecule associations by differential expression of gene following small molecule perturbation
Measurement: gene expression by L1000 assay

Increased expression (60):
- EGR3 (early growth response 3)
- CEACAM6 (CEA cell adhesion molecule 6)
- HLA-DQA1 (major histocompatibility complex, class II, DQ alpha 1)
- RASSF2 (Ras association domain family member 2)
- H2BC21 (H2B clustered histone 21)
- BASP1 (brain abundant membrane attached signal protein 1)
- TGM2 (transglutaminase 2)
- CD47 (CD47 molecule)
- IL32 (interleukin 32)
- PDZK1IP1 (PDZK1 interacting protein 1)
- MGLL (monoglyceride lipase)
- 1060P11.3
- IFT57 (intraflagellar transport 57)
- AGR2 (anterior gradient 2, protein disulphide isomerase family member)
- H2BC5 (H2B clustered histone 5)
- TSPAN1 (tetraspanin 1)
- CD74 (CD74 molecule)
- H2AC6 (H2A clustered histone 6)
- FGG (fibrinogen gamma chain)
- FUCA1 (alpha-L-fucosidase 1)
- IGHMBP2 (immunoglobulin mu DNA binding protein 2)
- TARP (TCR gamma alternate reading frame protein)
- GPR137B (G protein-coupled receptor 137B)
- CD24 (CD24 molecule)
- ANXA3 (annexin A3)
- CNDP2 (carnosine dipeptidase 2)
- ZNF185 (zinc finger protein 185 with LIM domain)
- LDOC1 (LDOC1 regulator of NFKB signaling)
- MAP7 (microtubule associated protein 7)
- SPINT2 (serine peptidase inhibitor, Kunitz type 2)
- ILK (integrin linked kinase)
- MAF (MAF bZIP transcription factor)
- TPSAB1 (tryptase alpha/beta 1)
- CDC42EP3 (CDC42 effector protein 3)
- HLA-DPA1 (major histocompatibility complex, class II, DP alpha 1)
- H2BC12L (H2B clustered histone 12 like)
- ASCL1 (achaete-scute family bHLH transcription factor 1)
- CYFIP2 (cytoplasmic FMR1 interacting protein 2)
- GSN (gelsolin)
- H1-2 (H1.2 linker histone, cluster member)
- MICAL2 (microtubule associated monooxygenase, calponin and LIM domain containing 2)
- F13A1 (coagulation factor XIII A chain)
- SPINT1 (serine peptidase inhibitor, Kunitz type 1)
- HSPB8 (heat shock protein family B (small) member 8)
- LGALS8 (galectin 8)
- IGFBP3 (insulin like growth factor binding protein 3)
- HLA-DRA (major histocompatibility complex, class II, DR alpha)
- ETS2 (ETS proto-oncogene 2, transcription factor)
- STXBP2 (syntaxin binding protein 2)
- GNA15 (G protein subunit alpha 15)
- ACP3 (acid phosphatase 3)
- AREG (amphiregulin)
- MVP (major vault protein)
- CCL18 (C-C motif chemokine ligand 18)
- SPATA20 (spermatogenesis associated 20)
- TPSB2 (tryptase beta 2)
- CD52 (CD52 molecule)
- ABAT (4-aminobutyrate aminotransferase)
- NCF2 (neutrophil cytosolic factor 2)
- BANK1 (B cell scaffold protein with ankyrin repeats 1)

Decreased expression (159):
MYBL1, CKS1B, PSAT1, TTK, FANCI, CENPU, PIH1D1, FBXO5, DTL, TOP2A, TMPO, RAD51AP1, ASF1B, H4C3, CCNB2, ZWILCH, RFC5, MCM10, UBR7, RNASEH2A, CAV1, LBR, H1-10, DEK, TMX4,
CAV2, CDC25B, MKI67, SPC25, KIF4A, PLK4, NDC80, KNTC1, IGL, APOBEC3B, CDC6, MCM5, PLK1, OIP5, KIF23, SKP2, SIVA1, BUB1, GMNN, LMNB1, HMGB1, BIRC5, RACGAP1, TK1, DNAJC9,
AEBP1, CEP55, LMO4, DLGAP5, HELLS, GTSE1, HJURP, NEMP1, ARL6IP1, BRCA1, SPP1, ATAD2, UBE2S, ORC6, H2AZ2, KIF11, LSM4, CA2, GINS1, CENPF, HMGB2, SHCBP1, ANP32E, MCM2, PTMA,
DONSON, RFWD3, CDK2, MCM6, DEPDC1, TPX2, GCLM, FANCG, NEIL3, PCLAF, VGLL4, RAD51, VEGFA, HMGN2, DCK, RFC4, RHOBTB3, UBE2C, KIF15, NUSAP1, CDCA8, PIMREG, CNPY3, GINS2, PRC1,
DHFR, CDT1, SLC38A2, RFC2, CDC7, NCAPG, TUBB, MELK, TROAP, RFC3, TRMT5, KIF20A, FEN1, NEK2, RRM2, MCM4, DSCC1, CIT, FOXM1, DKK1, CCNA2, CENPA, KIF14, RRM1, NCAPH,
MYBL2, CDK1, VRK1, ZWINT, PTP4A1, HOXC6, LSM2, CDC25A, TACC3, CDCA4, H2AX, SMC4, HMMR, CDC20, MCM7, MCM3, NCAPG2, ST3GAL6, CHEK1, KIF18B, ASPM, ATF5, CDKN3, STMN1, CDCA3,
NSD2, PCNA, TYMS, POLE2, PRIM1, NUCKS1, PBK, CDKN2C, PTTG1
